Organism: Homo sapiens
Source: Enrichr library LINCS L1000 Chem Pert Consensus Sigs
Set type: genes differentially expressed after treatment with a drug or compound
Resource: https://maayanlab.cloud/sigcom-lincs/#/Download

Up-regulated or higher (247):
ACE2, ACOT7, ACP5, ACSM3, ADD3, ADGRG6, ADIRF, AKR1C3, ALDH1A2, ALOX5, ALOX5AP, AMACR, ANXA5, AOC1, APBB2, AQP1, ARHGAP29, ARPC5, ATP5F1C, ATP8A1, BCL2A1, BDH2, BIRC3, BST1, BTG1,
CBR3, CCL22, CCNA2, CCNE2, CD1E, CD52, CD69, CDKN3, CEACAM6, CEP55, CETN2, CFAP20, CHCHD2, CHEK2, CHIC2, CHMP4A, CIB1, CKLF, CKS1B, CKS2, CLC, CMC2, COMMD3, COMMD8, COQ8A,
CPA3, CPB1, CRIP1, CRYAB, CSTB, CTSH, CTSZ, CXCL11, CXCL2, CXCL3, CXCL5, CYB5A, CYP3A5, DCLRE1C, DDIT4, DEFB1, DEPP1, DHRS2, DKK1, DLGAP5, DLK1, DMBT1, DNAJB1, DNAJC12, DRC9,
DRG1, DUOX2, DYNLRB1, EAPP, EBP, EFNB2, EGLN3, EIF4A3, ENO2, EPHA4, ERH, F8, FABP4, FABP7, FAM111A, FBP1, FDFT1, FGB, FPR3, FXYD2, GASK1B, GATA6, GATM, GINS2, GIPC2,
GLUD2, GNG11, GPNMB, HERC5, HERC6, HLA-DRA, HMGB1, HMGB3, HMGCR, HNMT, HOPX, HPCAL1, HPGD, HS3ST1, HSP90AA1, HSPA14, HSPA8, ICA1, ID3, ID4, IDI1, IFI27, IFI44, IFI44L, IFI6,
IFIT1, IKZF1, IL7R, INSIG1, INTS6, IPCEF1, IRX5, ISG15, JPT1, KDELR3, LAMA3, LAMP3, LAPTM4B, LCK, LGALS1, LGR5, LMO4, LSM2, LY75, MAL, MALL, MAP3K1, MAP7, MEA1, MGP,
MGST3, MLF1, MMP1, MMP12, MMP7, MSMO1, MT1M, MTF2, MX1, MYL12B, NEBL, NEDD9, NFATC3, NNMT, NSL1, NTS, NUP85, OAS1, OAS2, OLFM4, P4HA1, PAPSS1, PDK4, PDP1, PFKP,
PGAM1, PGC, PGK1, PLPP1, PPP1R13B, PROM1, PSMB3, PSME1, PTER, PTX3, QDPR, QPCT, RAB5C, RARRES1, RASA4, RCAN1, REG3A, RIPK4, RNASE1, RNF128, RSRC1, SCD, SDC2, SELE, SKAP2,
SLC25A14, SLC39A4, SLC3A1, SNRPG, SNX11, SOX9, SPIB, SPINK1, SPINT2, SPP1, SRC, SSBP2, SST, STC1, TBCB, TBL1XR1, TCIM, TDRD7, TENT5A, TFDP2, TFF3, TGFBR3, TLR4, TM4SF1, TMEM106C,
TMEM14A, TMEM14B, TMEM47, TNFRSF11B, TOX3, TPD52, TPD52L1, TRIM38, TTK, TUBA1A, TXNDC9, TXNIP, UBL5, UCHL1, USH1C, VCAM1, VEZF1, VRK1, YME1L1, YWHAB, ZBTB38, ZNF124

Down-regulated or lower (246):
PABPC4, SPRR1A, RAD23B, STK10, ZNF593, PIP, LAMP5, XPO6, NACC2, PTPRZ1, KRT14, DNAJA3, NR1H2, MPZL2, OXA1L, TNFRSF21, HOMER2, RRP12, WNK1, GRB14, TLN1, TRIM14, DOCK4, SHC1, RREB1,
PLK2, PKP2, VAMP1, MCL1, RGS5, BCL2L2, FST, ADGRL2, SEC14L1, GNAI1, MAB21L1, TEAD4, AVL9, PDZD2, FEZ1, PRPF4, TNFSF4, ADGRA2, MSLN, NPTX2, ASPN, PON2, MET, ATP1A2, CANT1,
COL16A1, EEF1A2, DPYSL3, FOXF2, ELAC2, GPR161, C3, INHBB, GAB2, C1S, AMDHD2, MGLL, SLC27A6, KPNB1, CCDC47, MICAL1, SERPINB4, AMPD3, CDV3, TRIB2, PLPPR4, FHIT, ZYX, AP3D1, SOX11,
TXN, NID1, TRABD, PLEKHA5, ADCY1, CYTL1, TIMM13, CRABP2, ERLIN2, GPX1, SCD5, UAP1L1, GANAB, FBN2, ITGA7, PLEKHM1, PTPRU, PXDN, SAMD4A, RET, TMT1A, ENAH, RNF11, RASSF2, DLD,
MEST, STK39, NECAP1, SERPINB1, PYCARD, FKBP4, FAM120A, F3, SLC30A1, RNH1, TIMM9, S100A12, INAVA, FBLN1, RAB11FIP2, CHST15, RSL1D1, GAL, ACOX2, SERPINF1, BTG2, ARID1A, CD93, NOC2L, RGCC,
RIC8A, ADGRG2, AKAP12, CAMSAP2, TRAPPC3, DEGS1, GOLGA4, FNBP1, DMD, ALDH1A3, SPRR2B, PTGIS, PDLIM2, OSBPL10, VASH1, MFAP5, LMO2, EIF3M, CP, GNA15, TSPAN9, ELOVL2, CELF1, ERGIC2, MEIS1,
GOLGA8A, REV3L, RCN1, NCDN, SLC35E2B, SLC25A6, SERPING1, FZD10, RTCA, DST, POLR3G, TPP1, SEMA3C, TMEM35A, SPRR1B, AUH, MYO9B, DNAJB6, IRS2, CD320, CA12, IPO7, S100A8, FGF9, SLC7A11,
TGFB1I1, SPRY1, ITM2C, TKT, ROBO1, RAB38, CCND1, RTN2, MTUS1, MYH10, GALNT6, CRK, IFITM3, TIGAR, PPP1R15A, MN1, EPN2, ZMAT3, RABGGTB, SNAP25, DCLK1, CFH, CSTA, ACAD8, SPON2,
PHLDA2, RARRES2, TFAP2C, MAP4K3, NOTCH1, DNAJC7, RUNX1, AHNAK, SLIT2, F12, TUBB2B, SERPINB7, SCGB2A1, PTN, SDC1, EEF1D, ZCCHC24, CLPX, NME3, ADI1, PLS3, NVL, CD55, CA2, LYN,
ECPAS, NEFM, ST6GALNAC2, RIN3, FBLN2, TOX, TP53BP2, S100A9, DNTTIP2, CRABP1, FBXO28, WDR45, MUC5B, ZMPSTE24, C2CD5, VPS51, TFRC, ASS1, CD44, STMN2, BHMT2

Gene list: Nicergoline
